RALY
Homo sapiens, CM4AI KOLF21J CRISPRi Gene Perturbation Atlas, Harmonizome

Up-regulated genes (212):
UNC93A, TCF21, SLC4A1, TMEM215, NLRC3, PDE7B, SAXO5, CFAP298, TGFB3, EFHB, ARHGAP20, APOBEC3G, SLC6A19, TTLL10, ZC3H12A, ACRBP, GREM2, APOBEC3C, ZNF556, IZUMO1, LILRA6, CYP2C19, APOL2, FXYD2, RNF227,
KCNK9, ADAM29, NDUFB11, IL10RA, PDYN, ADAMTS9, ABCA9, HMX1, TMEM275, PABPC1L2A, C1D, USP36, CIMIP5, PRRT1, CD209, LOC124903233, GSTT2, MYOM2, OPALIN, PGA5, GPHA2, SUPT5H, COXFA4, NKX6-2, FAIM,
NTRK2, COPS7A, CEP78, SEC23A, GPR85, TMPRSS3, OIT3, PCDH12, TPP2, LRG1, S100A14, FMO3, MS4A12, DYSF, SDSL, C4BPA, SMIM22, FXYD1, ZNF677, PPDPFL, LCN10, ODAPH, GRM2, TM4SF1, CXCL1,
UGT2B4, C10orf67, GGTA1, TMBIM4, GSTT2B, SNTN, PPA1, LDHAL6A, DNAI7, TLR8, SIDT1, ATAD3A, SLC51B, RBM46, MTNR1B, C1QTNF1, KLHL6, AKAP14, SHC4, MUCL3, TBX22, DDX4, LGALS12, METTL27, LRRC25,
CAMTA2, SH3TC2, TNMD, EMC4, BASP1, OR8D4, LOC102724877, FOXP3, CRYBB3, CNTN6, LGALS7B, CTXND2, PIGW, ENTPD2, H4C11, SDHD, ASIC4, BTBD17, IL22RA1, AWAT1, PKIG, BTK, SIRPB2, CABP4, GIMD1,
ATP13A4, IL23A, ITGAL, TUBA4B, GSTM5, IGFBP7, WNT16, FTL, CFI, MAGIX, PARK7, MUC19, IL17D, SHLD3, ROM1, PATL2, MYMK, PCDHA1, IKZF1, CD80, SOX30, CDC42EP2, FMO1, TNIP3, HLA-DOB,
HAL, PKNOX1, CEBPB, MRPL57, SERPINA10, PRB3, C2CD4B, CER1, PRB4, GCOM1, EML1, RANBP3, RBKS, MXD4, CSNK2A2IP, SLC30A3, SLC36A2, SNTB2, KAT7, PARPBP, ZNF813, NME1, PSME3, FAM43A, GOLGA8R,
TMPRSS12, C19orf67, RGPD3, PNOC, SMIM45, MB, IRF8, DKK2, CORT, VSTM2B, TMEM171, CFAP90, CIBAR2, TMEM106C, YPEL1, MCEE, ZNF843, DUSP13B, FOXN4, NPHS1, TP63, ELP2, PLK4, CDV3, TNNI1,
NPAP1, SCG2, EBI3, KLK7, GTSF1, ERAP2, RIN1, NAA38, ACKR2, FXYD3, FGFR3, LRRIQ3
